Organism: Homo sapiens
Source: Harmonizome dataset NIBR DRUG-seq U2OS MoA Box Gene Expression Profiles
Set type: drug perturbation
Association: gene-drug perturbation associations by differential expression of gene following drug perturbation
Measurement: gene expression by RNA-seq

Increased expression (71):
- PFN1 (profilin 1)
- TUBB (tubulin beta class I)
- PEF1 (penta-EF-hand domain containing 1)
- CDC20 (cell division cycle 20)
- EIF5AL1 (eukaryotic translation initiation factor 5A like 1)
- ADRM1 (ADRM1 26S proteasome ubiquitin receptor)
- TRIM56 (tripartite motif containing 56)
- SNRPB (small nuclear ribonucleoprotein polypeptides B and B1)
- RPL37A (ribosomal protein L37a)
- GAPDH (glyceraldehyde-3-phosphate dehydrogenase)
- BCAR1 (BCAR1 scaffold protein, Cas family member)
- COPZ1 (coat protein complex I subunit zeta 1)
- RHOG (ras homolog family member G)
- PSMB6 (proteasome 20S subunit beta 6)
- CRTAP (cartilage associated protein)
- LMNA (lamin A/C)
- IMPDH2 (inosine monophosphate dehydrogenase 2)
- KEAP1 (kelch like ECH associated protein 1)
- TINAGL1 (tubulointerstitial nephritis antigen like 1)
- PPDPF (pancreatic progenitor cell differentiation and proliferation factor)
- LPCAT4 (lysophosphatidylcholine acyltransferase 4)
- HBA2 (hemoglobin subunit alpha 2)
- MAPK12 (mitogen-activated protein kinase 12)
- OAZ1 (ornithine decarboxylase antizyme 1)
- SRMS (src-related kinase lacking C-terminal regulatory tyrosine and N-terminal myristylation sites)
- UBE2C (ubiquitin conjugating enzyme E2 C)
- POLR2I (RNA polymerase II subunit I)
- ANLN (anillin, actin binding protein)
- HMGXB4 (HMG-box containing 4)
- FKBP1A (FKBP prolyl isomerase 1A)
- NAA10 (N-alpha-acetyltransferase 10, NatA catalytic subunit)
- UBA1 (ubiquitin like modifier activating enzyme 1)
- PRPF8 (pre-mRNA processing factor 8)
- PLEC (plectin)
- MCRS1 (microspherule protein 1)
- RPL31 (ribosomal protein L31)
- RRP9 (ribosomal RNA processing 9, U3 small nucleolar RNA binding protein)
- IDH3G (isocitrate dehydrogenase (NAD(+)) 3 non-catalytic subunit gamma)
- CRB2 (crumbs cell polarity complex component 2)
- SDC4 (syndecan 4)
- NSMCE1 (NSE1 component of SMC5/6 complex)
- VPS28 (VPS28 subunit of ESCRT-I)
- PKIG (cAMP-dependent protein kinase inhibitor gamma)
- TNNI3 (troponin I3, cardiac type)
- BUD31 (BUD31 spliceosome associated protein)
- CST3 (cystatin C)
- POLR2L (RNA polymerase II, I and III subunit L)
- SSR4 (signal sequence receptor subunit 4)
- RPS15 (ribosomal protein S15)
- RBM6 (RNA binding motif protein 6)
- RMND5B (required for meiotic nuclear division 5 homolog B)
- GRINA (glutamate ionotropic receptor NMDA type subunit associated protein 1)
- CLPP (caseinolytic mitochondrial matrix peptidase proteolytic subunit)
- PELP1 (proline, glutamate and leucine rich protein 1)
- SEMA7A (semaphorin 7A (JohnMiltonHagen blood group))
- RUVBL1 (RuvB like AAA ATPase 1)
- ANAPC5 (anaphase promoting complex subunit 5)
- NDUFS5 (NADH:ubiquinone oxidoreductase subunit S5)
- CAPNS1 (calpain small subunit 1)
- ILF2 (interleukin enhancer binding factor 2)
- TBCB (tubulin folding cofactor B)
- UBC (ubiquitin C)
- PPP1R13L (protein phosphatase 1 regulatory subunit 13 like)
- DDX39B (DExD-box helicase 39B)
- AXL (AXL receptor tyrosine kinase)
- ZNF740 (zinc finger protein 740)
- KCNN4 (potassium calcium-activated channel subfamily N member 4)
- CLTB (clathrin light chain B)
- CSNK2B (casein kinase 2 beta)
- MLF2 (myeloid leukemia factor 2)
- AP1M1 (adaptor related protein complex 1 subunit mu 1)

Decreased expression (124):
RPS12, RPL11, PKNOX1, DPH3, RPS14, MRPL13, RPL34, PON2, STMN1, RPS17, RPS23, MRPL48, COA3, LAMTOR5, TMEM50A, MATR3, SRP14, ZCCHC24, ACTG1, NFKBIA, COX14, MRFAP1, MRPL10, RPS20, SAC3D1,
HDGFL3, PSMD9, RPL30, DERL2, RPS4X, RPL12, BCCIP, C6orf62, HERPUD2, PFN2, SLC20A1, RPL35, DEF8, MRM2, RPS10, ERP29, RPL10A, TXN2, RPS8, OCIAD2, NNMT, MRPL57, SS18, MAN1C1, MIF4GD,
FAM91A1, SDHD, ATP5PO, FTH1, UBAP2, RPL4, SPAG5, UXT, MRPL20, CLPTM1L, TPM1, FZD5, SUMO2, PPP2R1B, RPS27A, PCNX3, DERPC, RASSF1, COX5A, RTF2, SPPL2A, NBEAL1, BZW1, CDR2, LSM1,
COX7A2, NDUFB9, TPT1, RSL24D1, BCAP31, ZWINT, UQCRH, NACA, SNRPC, ATP5MG, MGMT, TSPAN3, TFDP1, NEIL2, UQCRFS1, GANAB, ACAA1, PBDC1, NDUFS2, VPS18, NPC2, DHX57, KDELR3, GOLPH3L, TMEM219,
CYB5R1, TOMM7, PRXL2C, TUBA1B, TARDBP, IGFBP7, PCLAF, MAP1B, HNRNPAB, TMEM256, NDUFAF8, RPL27A, RPL9, FHL2, SAP18, RPL27, PLEKHG4, SH3KBP1, STYX, TMEM54, PXDC1, FIZ1, CERK, CTSB

Set: BB-74-RX30_0.01uM
Dose=0.01uM, N-[(5S)-6-[(2S)-2-[5-(4-fluorobenzoyl)pyridin-3-yl]pyrrolidin-1-yl]-5-[[(2S)-2-(methylamino)propanoyl]amino]-6-oxohexyl]-4-[4-[[(5S)-6-[(2S)-2-[5-(4-fluorobenzoyl)pyridin-3-yl]pyrrolidin-1-yl]-5-[[(2S)-2-(methylamino)propanoyl]amino]-6-oxohexyl]carbamoyl]phenyl]benzamide, Inhibitor of Apoptosis Proteins (IAP) Inhibitors targeting BIRC2 (Novartis, 53353531)
Link: https://pubchem.ncbi.nlm.nih.gov/compound/53353531
